Organism: Mus musculus
Source: Enrichr library HDSigDB Mouse 2021
Set type: gene signatures collected for Huntington's disease research
Resource: https://www.hdinhd.org/

Genes (53):
- Ccr9 (C-C motif chemokine receptor 9)
- Timm10b (translocase of inner mitochondrial membrane 10B)
- Socs2 (suppressor of cytokine signaling 2)
- Aoc2 (amine oxidase copper containing 2)
- Plekhb1 (pleckstrin homology domain containing B1)
- Mdh2 (malate dehydrogenase 2, NAD (mitochondrial))
- Bmp1 (bone morphogenetic protein 1)
- Nkx2-1 (NK2 homeobox 1)
- Tgfb1i1 (transforming growth factor beta 1 induced transcript 1)
- Sytl2 (synaptotagmin-like 2)
- Dkk3 (dickkopf WNT signaling pathway inhibitor 3)
- Ltbp4 (latent transforming growth factor beta binding protein 4)
- Nid2 (nidogen 2)
- Abca6 (ATP-binding cassette, sub-family A member 6)
- Kcnab1 (potassium voltage-gated channel, shaker-related subfamily, beta member 1)
- Htra1 (HtrA serine peptidase 1)
- Cyp20a1 (cytochrome P450, family 20, subfamily a, polypeptide 1)
- Cox7b2 (cytochrome c oxidase subunit 7B2)
- Fut8 (fucosyltransferase 8)
- Avil (advillin)
- Dffa (DNA fragmentation factor, alpha subunit)
- Bhlhe22 (basic helix-loop-helix family, member e22)
- Ripk2 (receptor (TNFRSF)-interacting serine-threonine kinase 2)
- Apoo (apolipoprotein O)
- Hs3st1 (heparan sulfate (glucosamine) 3-O-sulfotransferase 1)
- Cavin3 (caveolae associated 3)
- Igsf5 (immunoglobulin superfamily, member 5)
- Ncbp3 (nuclear cap binding subunit 3)
- Ovgp1 (oviductal glycoprotein 1)
- Tmem51 (transmembrane protein 51)
- Tpst1 (protein-tyrosine sulfotransferase 1)
- Smyd2 (SET and MYND domain containing 2)
- Lpar6 (lysophosphatidic acid receptor 6)
- Topbp1 (topoisomerase (DNA) II binding protein 1)
- Gdnf (glial cell line derived neurotrophic factor)
- Gba2 (glucosidase beta 2)
- Clu (clusterin)
- Vav3 (vav guanine nucleotide exchange factor 3)
- Rfxap (regulatory factor X-associated protein)
- Mmp9 (matrix metallopeptidase 9)
- Cxcl12 (C-X-C motif chemokine ligand 12)
- Lims2 (LIM and senescent cell antigen like domains 2)
- St6gal1 (beta galactoside alpha 2,6 sialyltransferase 1)
- Sipa1l1 (signal-induced proliferation-associated 1 like 1)
- P2rx1 (purinergic receptor P2X, ligand-gated ion channel, 1)
- Vgll4 (vestigial like family member 4)
- Tada3 (transcriptional adaptor 3)
- Nid1 (nidogen 1)
- Mars1 (methionine-tRNA synthetase 1)
- Septin8 (septin 8)
- Mrpl43 (mitochondrial ribosomal protein L43)
- Serpini1 (serine (or cysteine) peptidase inhibitor, clade I, member 1)
- Angptl1 (angiopoietin-like 1)

Set: Genes Down-Regulated In Expression In HSALR 20B Myotonic Dystrophy Mice Treated With ASO 445236 Vs WT Mice GSE38962
Study: GSE38962
